Organism: Homo sapiens
Source: Enrichr library LINCS L1000 CRISPR KO Consensus Sigs
Set type: genes differentially expressed after knockdown, knockout, mutation or overexpression of the named gene
Resource: https://maayanlab.cloud/sigcom-lincs/#/Download

Up-regulated or higher (243):
INHBB, MDK, PLPP1, CLC, HERPUD1, GPATCH8, CD40, ITPK1, TENT5A, CCNL1, SAP30, BRD4, WBP1L, HLA-DMB, PROM1, COL9A3, PGGHG, UCP2, ZBTB10, ACKR3, FZD5, WWC2, NEFH, MPDZ, ELANE,
AGL, IL6ST, AMOTL2, SPRY1, SCML1, TESK1, NR4A2, MAF, GNAS, DEGS1, LTF, SLC39A4, SUCO, INAVA, SERPINI1, RNASE3, LMO3, CREB1, PPIG, ATP6V1D, ST18, VAT1, PDK3, PER1, TGFBR2,
SYNPO, MDM2, CCN3, COCH, JUND, RNASE2, CRABP1, DDAH2, ARG2, ANGPTL2, DDIT3, CTSA, DENND1B, MFAP2, TAC1, PLK1, CDH17, ZNF331, EGR2, COL6A1, MXRA7, CKB, KDM5D, GULP1, NINL,
HOXB7, ANK2, PLAAT3, BPI, RPP38, IVNS1ABP, CYBRD1, AFF1, PTGER3, FGFR2, CST1, ZNF43, CXCL11, TP53I3, PHF1, RHOF, PAN2, LGR4, GALC, GUCY1A1, COLEC12, NRCAM, CKS1B, PIEZO2, CXCL10,
ADIRF, FOLR1, MXRA5, MT1M, SLC2A3, HSPG2, UBR4, TMSB15A, SIDT2, SNRPB2, NVL, GABRE, PEPD, CDR2L, UCKL1, FGFR1, FKBP4, BANK1, PFDN4, ASS1, CEACAM8, UCHL1, RPL39L, RGL2, ACAA2,
CASP10, CRIP1, CTDSP2, BIK, SEMA3C, TAX1BP3, PACS2, ENPP2, LXN, PCP4, ACOT13, CTSG, RPS6KB1, TM9SF3, MYOF, ADGRA3, SESN1, PELI2, IRS2, SC5D, DDR2, L1CAM, MT1X, CD36, CDA,
BTBD3, MMP2, TFDP2, STON1, COBLL1, PUF60, NEU1, ID1, NEFM, ATG14, GSTM3, SAMSN1, FRS2, PBX3, SLC7A7, ATF3, PPT2, EPCAM, CXCL13, CFD, CNIH4, NEDD9, LMNA, CAMTA1, PCNA,
PENK, ARMCX1, FOXO1, LY75, CLEC2B, ZNF211, ABHD4, CPE, TMPRSS3, DGAT1, TGFB1, ERBB3, ZFP36L1, RPS4Y1, NDUFB4, GJA1, EML1, BMP2, AUTS2, MS4A3, SLIT2, CXCL9, PER3, CIDEC, SLC5A6,
GNAI1, ANXA3, CITED2, CA2, PLBD1, OLFML3, CCNI, BAZ2B, BCAS3, KCNK5, EHMT2, CDKN2C, S100A4, NQO2, TRIB3, KLF11, SORBS3, HACD1, ACTN1, AVPI1, HTATIP2, SLC38A1, DEFA4, ANOS1, RNF38,
CFDP1, FBN1, MEIS2, PPP3CA, ACSF2, DLX2, CADM1, KLF9, BEX3, MATN2, IDE, EIF1AY, HCFC1R1, SLC12A7, ARNT2, CHGB, PRSS8, NTS

Down-regulated or lower (246):
ABHD6, ADORA2B, ADRB2, AGT, ALDH1A3, AMACR, AMMECR1, APCS, APOC2, AQP3, AQP9, ARHGDIB, ASCL1, ATF5, ATP6V1B2, BMI1, BNIP3L, BPIFA1, BRINP2, C4BPA, C9, CAB39, CACNA2D2, CADPS2, CASP1,
CASP2, CCL20, CCND2, CCR1, CD59, CD82, CD84, CDC25B, CEACAM5, CHL1, CHST1, CLCA2, CLCA4, CLPX, COL6A3, COMT, COPS7A, CPB2, CRCT1, CREB3L1, CRK, CSPG5, CSTA, CX3CR1, CXCL1,
CXCL2, CXCL5, CXCL6, CXCL8, DDIT4, DDX21, DHRS1, DIO2, DIPK1A, DOCK4, DPP8, DSG3, E2F2, EDEM3, EIF5A, ELK3, EMP1, ENAH, ENC1, ENDOD1, ENO3, ENTPD3, F12, F2R, FABP1,
FABP7, FAIM2, FAM216A, FAM3C, FBXO3, FCGR3B, FGFBP1, FGFR3, FXYD3, GABRP, GAPDH, GGCT, GLCE, GLTP, GNA14, GNL3, GNLY, GPR87, GPX1, GTF2H3, HMGCS2, HOPX, HP, HS3ST1, IDH2,
IFI16, IFITM1, IFITM2, IFITM3, IGFBP6, IKBKE, IKZF1, IL1A, IL1B, IL1RN, IMPDH2, INHBA, KAZN, KLF2, KLHL41, KLK10, KRAS, KRT13, KRT14, KRT15, KRT16, KRT17, KRT19, KRT23, KRT5,
KRT6A, KRT6B, LBP, LECT2, LGR5, LOXL1, LTBP1, LUC7L3, LY6D, LYPD3, MB, MMP10, MNAT1, MUC5B, MYBPC1, MYD88, MYH2, MYL1, MYL2, NCAN, NDN, NIP7, NKG7, NPAS2, NPRL2,
NR2F1, NTRK2, OGFOD1, OXA1L, PDE4DIP, PHLDA1, PI3, PID1, PIP, PITX1, PKP1, PLAU, PLIN3, POLE2, PPIF, PPM1H, PPP1CA, PPP1R3C, PRF1, PRR16, PTN, PUDP, RAB11A, RBM3, RBP1,
RFTN1, RHCG, RPP14, S100A14, S100A2, S100A7, S100A8, S100A9, SAA4, SCEL, SCGB2A2, SEC14L1, SEL1L3, SELL, SERHL2, SERPINA3, SERPINA6, SERPINB2, SERPINB3, SERPINB5, SERPINC1, SERPIND1, SERPINF1, SFN, SH2B2,
SH3BP4, SHMT2, SLC16A6, SLC44A4, SLC6A1, SLCO1B3, SMAD3, SPINK5, SPRR1A, SPRR1B, SPRR2B, SPRR3, SRSF1, ST3GAL1, STAT3, STK10, TCTA, TF, TFF3, THBS1, TM4SF1, TMED9, TMEM40, TNC, TNNI2,
TP63, TPM2, TRIM16, TSEN2, TSLIG3A, TSPAN1, TSPAN5, TSPYL5, TXNDC9, UBE2D2, UBE2G2, UGT2B4, UQCRC1, UQCRC2, USP7, VPS35, WDR41, WNT5A, XPO7, YME1L1, ZNF22

Gene set: CSNK1A1
